AC-51-PY70_1uM
Homo sapiens, Harmonizome dataset NIBR DRUG-seq U2OS MoA Box Gene Expression Profiles

Dose=1uM, FPL-55712 free base, Leukotriene Synthesis Inhibitors;Leukotriene Antagonists targeting CYSLTR1, CYSLTR2 (Novartis, 105007)

Link: https://pubchem.ncbi.nlm.nih.gov/compound/105007
Set type: drug perturbation
Association: gene-drug perturbation associations by differential expression of gene following drug perturbation
Measurement: gene expression by RNA-seq

Increased expression (2):
RPL31, C19orf33

Decreased expression (2):
- USP11 (ubiquitin specific peptidase 11)
- HLA-B (major histocompatibility complex, class I, B)
